Organism: Homo sapiens
Source: Harmonizome dataset Carcinogenome Chemical Perturbation Carcinogenicity Signatures
Set type: small molecule perturbation
Association: gene-small molecule perturbation associations by differential expression of gene following small molecule perturbation
Measurement: gene expression by L1000 assay

Increased expression (13):
MYLK, WFS1, ABHD6, FAM20B, KDM5A, WIF1, CXCL2, ACTG2, CNN1, IKBKE, GPER1, CERK, DUSP11

Decreased expression (10):
- CNDP2 (carnosine dipeptidase 2)
- PCCB (propionyl-CoA carboxylase subunit beta)
- EXOSC4 (exosome component 4)
- TLCD3A (TLC domain containing 3A)
- ACAA1 (acetyl-CoA acyltransferase 1)
- HSPA1A (heat shock protein family A (Hsp70) member 1A)
- VPS28 (VPS28 subunit of ESCRT-I)
- TRAPPC3 (trafficking protein particle complex subunit 3)
- CLPX (caseinolytic mitochondrial matrix peptidase chaperone subunit X)
- ITGAV (integrin subunit alpha V)

Set: CRCGN017_MCF10A.WT.HP_24H:L06
bromoethane 11.2 um perturbation at 24 h in MCF10A.WT.HP (Carcinogenome)
